Organism: Homo sapiens
Source: Harmonizome dataset Carcinogenome Chemical Perturbation Carcinogenicity Signatures
Set type: small molecule perturbation
Association: gene-small molecule perturbation associations by differential expression of gene following small molecule perturbation
Measurement: gene expression by L1000 assay

Increased expression (32):
DDIT4, INPP4B, CYCS, PPARG, AMDHD2, MAP7, IKBKE, BZW2, MTHFD2, GNAI1, GOLT1B, RELB, TRIB3, ADRB2, KDM5A, PCK2, PEX11A, KIF20A, SAA2, SSBP2, RXYLT1, ZNF589, CHMP6, MICALL1, TGFBR2,
CCT6B, ZBTB18, CCP110, NUDT9, NPDC1, LPAR2, MCUR1

Decreased expression (15):
- OXA1L (OXA1L mitochondrial inner membrane insertase)
- TUBB6 (tubulin beta 6 class V)
- MRPS2 (mitochondrial ribosomal protein S2)
- IARS2 (isoleucyl-tRNA synthetase 2, mitochondrial)
- PPP2R5E (protein phosphatase 2 regulatory subunit B'epsilon)
- CCNB2 (cyclin B2)
- VAT1 (vesicle amine transport 1)
- MAP4K4 (mitogen-activated protein kinase kinase kinase kinase 4)
- ZNF586 (zinc finger protein 586)
- LDHD (lactate dehydrogenase D)
- CD320 (CD320 molecule)
- DNMT1 (DNA methyltransferase 1)
- GNAS (GNAS complex locus)
- GRWD1 (glutamate rich WD repeat containing 1)
- WASHC4 (WASH complex subunit 4)

Set: CRCGN014_HEPG2_3H:N17
4,4'-methylene-bis(2-chloro?aniline) 38.8 um perturbation at 3 h in HEPG2 (Carcinogenome)
